# SCH-202676

Organism: Homo sapiens
Source: Harmonizome dataset LINCS L1000 CMAP Chemical Perturbation Consensus Signatures
Set type: small molecule perturbation
Association: gene-small molecule associations by differential expression of gene following small molecule perturbation
Measurement: gene expression by L1000 assay

Increased expression (3):
PAK1 E2F2 SNAP25

Decreased expression (4):
XPO7, PPP1R13B, SIRT3, CASP10
